Gene list: Regenerative Landscape Organoids Bulk GSE134755 2
Species: Mus musculus
Database: Enrichr library RNAseq Automatic GEO Signatures Mouse
Study: GSE134755
Set type: genes differentially expressed between conditions of a GEO RNA-seq study

Up-regulated or higher (250):
1810065E05Rik, 9130008F23Rik, 9130230L23Rik, A630076J17Rik, Abcc4, Abcg1, Abhd4, Acsl3, Adora2a, Agtpbp1, Akr1b8, Alcam, Ang, Angptl4, Ank3, Anxa5, Apobec1, Arhgap18, Arhgap31, Arhgef3, Arl4c, Ate1, Atp10b, Atp11a, Atp2b1,
B4galt4, Bin1, Birc3, Blcap, C130074G19Rik, Calcb, Capn13, Cavin2, Ccn2, Cd14, Cdc25a, Cdcp1, Ceacam1, Cgnl1, Chd3, Cidec, Cldn23, Clint1, Coro2a, Cpm, Cpt1a, Cpt2, Creb3, Csf2, Ctsh,
Ctsl, Cym, Dapp1, Dmd, Dnmbp, Drd3, Dst, Duoxa2, Dusp1, Dusp5, Dusp6, Eeig1, Elf3, Enpp1, Ermp1, Errfi1, Esd, Ets2, Ext1, Fam107b, Fbxo32, Fgd3, Fgf15, Frmd4b, Frmpd1,
Fryl, Fyb2, Fzd7, Gadd45a, Gclm, Gcnt2, Ggta1, Gkn3, Glul, GM26602, Gpr160, Gpr39, Gprc5b, Gsap, Gsdmc4, Hic2, Hilpda, Hmgcs2, Htra1, Hycc1, Ifit1bl1, Ifnar1, Igsf11, Il17rd, Il1rn,
Il33, Il5ra, Insig2, Irf1, Irgm2, Ivl, Jun, Kcnn3, Kctd5, Kdm5b, Kif13b, Kif1b, Kitl, Klf11, Lasp1, Lbh, Lpar1, Lrrc8d, Ly6g, Maged2, Mall, Maml2, Meis3, Mfhas1, Mgat4b,
Mgat4c, Mlkl, Mmp14, Mmp15, Morc4, Mtmr6, Muc1, Muc4, Myzap, Naip1, Nbeal2, Ncoa4, Nectin2, Nfe2l2, Nhs, Niban1, Nipal3, Nlrp10, Nsmf, Nt5e, Nucb2, Oasl1, Osbpl7, P4ha2, Pag1,
Parm1, Parp8, Pcdh1, Pdk4, Plat, Plekha2, Plekhg1, Plin2, Porcn, Ppbp, Ppcdc, Ppp2r2d, Prickle1, Prkaa2, Prmt2ip, Prss22, Prune1, Qsox1, Rab11fip1, Rap1gap, Rasl11b, Rbpms, Rgma, Rigi, Ripply3,
Rnase4, Rnasel, Rtp4, Samd9l, Scarb2, Scd2, Sdcbp2, Secisbp2l, Serpinb9, Sgk2, Shank2, Slc1a4, Slc26a2, Slc26a9, Slc2a1, Slc4a4, Slc9a4, Slfn10, Slfn2, Sowahb, Sprr1a, Sprr2a3, Sptlc2, Sptssb, Sqstm1,
Add1, Srgap3, Srxn1, St3gal1, Stk25, Stoml1, Stra6, Stx7, Syk, Tc2n, Tdrd7, Tgm2, Tlr2, Tmco4, Tmem140, Tmprss2, Tmtc2, Tnf, Tnfaip2, Tnfrsf10b, Tnfrsf11a, Tnfsf13b, Tnip3, Tor3a, Tox3,
Trim14, Trim15, Trim25, Trim34a, Trim40, Trim55, Trpm6, Tsc22d1, Tsku, Ttc9, Ttl, Ttyh1, Ube2f, Upk1b, Vnn1, Vwa5a, Wnk4, Xaf1, Zfp239, Zfp429, Zfp618, Zfp672, Zfp704, Zscan2, Zwint

Down-regulated or lower (250):
Aatf, Abhd17c, Ahr, Akap8, Amd1, Apex1, Arhgap44, Ascl2, Atad5, Axin2, B4galnt4, Bahcc1, Baiap2l2, Batf2, Bcat2, Bend3, Bsn, Bzw2, C1rl, C4bp, Camk1d, Capn8, Cav1, Cbx2, Cbx7,
Ccne1, Ccne2, Cdca7, Cdt1, Cdx1, Cebpb, Celsr1, Chek1, Cited4, Clmn, Cluh, Cmc2, Cnot9, Csrp2, Ctdspl, Ctps1, Cwf19l1, Dcun1d3, Ddx18, Ddx20, Ddx21, Ddx27, Dhfr, Dhodh, Dkc1,
Dna2, Dnaaf2, Dnph1, Dsg3, Dtl, Dtymk, Dut, E2f2, Eif2b1, Elac2, Eml4, Engase, Ephb4, Erln, Exo1, Exosc2, Exosc7, Fam185a, Fam221a, Fastkd3, Fgfbp1, Fgfr3, Fsaf1, Ftsj3, G3bp1,
Gan, Gart, Gcat, Gm14494, Gm20900, Gm42674, Gmnn, Gnl3, Gpd1l, Gramd2a, Grwd1, Gtpbp10, Gvin-ps3, Gvin1, Gvin5, Heatr1, Helq, Hira, Hopx, Hpse, Hspbap1, Imp3, Imp4, Inip, Itpripl1,
Ivns1abp, Kcne3, Kcnk10, Klf16, Klhl21, Lgals12, Lgals2, Lgr4, Lin52, Tgs1, Luc7l, Lurap1l, Lypd6b, Mars2, Matn2, Mcm9, Mdn1, Mettl13, Mettl16, Mpst, Mrpl48, Mrpl9, Msh6, Mucl3, Myb,
Nab2, Naf1, Nat10, Nectin1, Nek6, Nek8, Nle1, Noa1, Nob1, Noc2l, Myc, Nol9, Nolc1, Nop16, Nop2, Nop56, Nop58, Npm3, Nr2f2, Nrarp, Nsun2, Obi1, Odc1, Paics, Pax8,
Pcdhac2, Pcmt1, Pcsk6, Pcsk9, Pdcd11, Pgam5, Pgm3, Pim3, Pitx2, Pkdcc, Pkp1, Pla2g12a, Pllp, Rpa2, Polr1b, Polr1e, Rbp7, Pop1, Ppan, Ppat, Ppp1cc, Ppp5c, Prmt3, Prps1, Ptms, Pus7,
Pusl1, Rabggtb, Ralgapb, Rangrf, Rbbp8nl, Rbmxl1, Rcc1, Rere, Rmp64, Rpl7l1, Rpp38, Rrp1b, Rrs1, Rsl24d1, Sh2d4a, Sh3tc2, Shf, Shmt1, Shq1, Sir2l1, Siral2, Slc12a2, Rfc1, Slc1a5, Slc25a12,
Slc25a48, Slc29a1, Slc29a2, Slc6a7, Snu13, Spout1, Srm, Stard7, Syde2, Synpo2l, Taf9, Tcf3, Tfam, Thop1, Tlcd1, Tmem131l, Tmem266, Tomm22, Lcp1, Trak1, Trmt61a, Tsfm, Tsr1, Tsr2, Tst,
Ttr, Ubash3b, Uck2, Umps, Ung, Usp36, Usp39, Utp15, Utp4, Vgll4, Wdr12, Wdr4, Wdr43, Wdr46, Wdr5, Wdr75, Wdr77, Wipf1, Xpot, Zc3h8, Zfas1, Zfp36l2, Zfp503, Zmynd19
